PLCL1
Homo sapiens, Enrichr library LINCS L1000 CRISPR KO Consensus Sigs

Set type: genes differentially expressed after knockdown, knockout, mutation or overexpression of the named gene
Resource: https://maayanlab.cloud/sigcom-lincs/#/Download

Up-regulated or higher (242):
ABHD11, ACAA2, ACAT2, ACOX2, ACP5, ADGRL2, AGAP1, AGT, AP2A2, ARMCX1, ARMCX2, ARMCX5, ASNS, ASPN, ASS1, ATF1, ATP5F1C, ATP5MG, BARD1, BCAM, BGN, BHLHE41, BMP4, CA4, CAB39,
CADM1, CASP1, CASP10, CCN1, CCN2, CCNB1, CCNE2, CCT5, CDC45, CDCA4, CDH11, CDKN3, CEBPD, CEMIP, CEP70, CGRRF1, CIAPIN1, CLCA1, CLDN3, CLEC3B, CLEC7A, CNNM4, COL11A1, COMP, CPB1,
CPE, CPM, CPVL, CRABP1, CTDSP2, CTSK, CXADR, CXCL14, CYC1, CYP1B1, DACH1, DACT1, DDX10, DHCR24, DHRS2, DLAT, DOK5, EDIL3, EGR2, ELN, ENC1, EPB41L4B, EPCAM, ESRP1, EVI2A,
EXPH5, EXT1, FABP1, FABP7, FAIM, FAM171A1, FAR2, FCGBP, FOLR1, FRZB, GALNT6, GAS6, GCG, GGH, GLS, GOLT1B, GTPBP8, GUCY1B1, HERPUD1, HLA-DQA1, HOXA5, HOXD1, HPRT1, HSPA14, ICAM2,
ID4, IFT52, ILF2, INHBA, ISLR, ITGAE, ITGBL1, KCTD12, KCTD14, KRT19, KRT20, LACTB2, LAMP5, LANCL2, LCN2, LGR4, LOX, LRRC15, LYN, LYPD1, LYRM2, MAD2L1, MAGI2, MAPK1, MARCKS,
MBP, MICAL2, MLF1, MRPL13, MRPL15, MRPL48, MRPS18A, MRPS30, MS4A12, MSRB1, MTMR2, MUC2, MXRA8, MYL12B, NCAM1, NDFIP1, NDNF, NDUFS4, NECTIN3, NEFH, NKX2-1, NOX1, NR1D2, NUDT21, OLFM4,
ORC4, P3H2, PAPSS2, PBK, PCOLCE, PCP4, PCSK1, PDCD10, PDGFD, PEG10, PIMREG, PLK2, PLS3, PLXNC1, PON3, POSTN, PTBP3, PTN, PTPRD, PTS, PTX3, PUF60, RAB15, RAB32, RAD21,
RBM3, RBP4, RELB, RGS1, RGS4, RHOBTB3, RPA3, RPN1, SATB2, SC5D, SCG5, SDHD, SERPINI1, SFPQ, SFRP4, SGCE, SGPP1, SKAP2, SLC25A46, SMC1A, SNRNP25, SOSTDC1, SOWAHC, SPATS2L, SPINK4,
SQLE, SRPRA, ST14, ST6GALNAC5, STEAP1, SULF1, TBX2, TCEAL9, TCTA, TDRD7, TEX10, TEX30, TFDP2, TFPI2, THAP12, THBS1, THBS2, THEM6, TIMM8B, TIMP3, TMEM70, TMSB15A, TRIM36, TRIP13, TXNDC9,
TYROBP, TYRP1, UBE2E3, UBE2V2, UCHL3, UFD1, UXS1, VCAM1, WT1, XYLT1, YME1L1, YWHAH, ZFAND1, ZG16, ZIC1, ZMIZ1, ZWILCH

Down-regulated or lower (246):
AADAC ABCF1 ABLIM1 ACADVL ACKR3 ACSF2 ACTB ACTG2 ACTN1 ADAM19 ADAM28 ADIRF ADM AKR1B10 ALCAM ALDH3A1 AMIGO2 ANO1 APOD APOL1 ARG1 ARID4B ATP2A2 ATP2B4 BASP1
BCAR3 BCHE BTG1 C3 C7 CA12 CALD1 CAV1 CAV2 CCNL2 CD200 CDK14 CEBPB CHRDL1 CLDND1 CLU CNN1 COL15A1 COL4A1 COL4A2 COL4A5 COL7A1 CPS1 CRCT1 CREB3L2
CREG1 CRISP3 CSAD CSRP2 CST1 CST7 CXCL1 CYP4F3 DDX17 DEFB4A DES DGKA DMD DMTF1 DNAJA3 DNAJB6 DRAM1 DST DUSP4 DUSP5 ECI2 EEF1A2 EEF2 EFEMP1 EIF1AY
EIF2S3 EIF5A ELK3 ENO2 ESF1 ETNPPL F3 FABP4 FABP5 FLNA FOXF1 FXYD3 G0S2 GABARAPL1 GABBR1 GALNT7 GBP2 GJA1 GLUL GOLGA4 GPI GPX3 GSAP GSDME HAL
HEATR1 HSPB8 IGF2BP3 IGFBP2 IGFBP4 IGFBP5 IL1RN IL33 INHBB IRS2 ITGA3 ITGB4 KANK1 KAT2B KCNN4 KDM5D KDM7A KLK11 KRT13 KRT23 KRT6A LMO4 LPP LRP4 LUC7L3
LYST MACF1 MAOB MAPKAPK2 MAVS MEIS1 MKNK2 MKRN1 MMP9 MPO MSX1 MT1E MT1G MT1H MT1HL1 MT1X MT2A MUC5B NBEAL2 NINL NKG7 NKTR NOP53 NPAS2 NSDHL
NSFL1C NT5E P4HB PALMD PBX1 PDE4B PEBP1 PIEZO1 PILRB PKP1 PLA1A PLCB4 PLTP PNISR POLG2 PRAME PRP4K PSAP PSCA PWP1 RAB13 RASSF2 RBM26 RGCC RHCG
RNASET2 RPIA RPS4Y1 RSRP1 S100A8 S100A9 SCAF4 SCGB2A2 SCPEP1 SERPINA3 SERPINB2 SERPINB3 SERPINB5 SERPINB9 SFRP1 SH3BGRL SHC1 SIK1 SIRPA SLAMF1 SLC16A1 SLC24A3 SLC25A37 SLC2A1 SLC6A8
SLC75A1 SLCO4A1 SMAD3 SORBS1 SORD SOX9 SPOCK1 SRC SRPX SRSF11 SRSF4 STAR STOM TAF1D TAL1 TBC1D8 TBL1X TBX3 TCAF1 TCN1 TESC TFF1 TFF3 TGM2 TIMM9
TIMP1 TLR4 TM4SF4 TNC TNFAIP2 TNFRSF10B TOB1 TRIM16 UPK1B VNN1 VWF WEE1 WNT5A WSB1 YBX3 ZCCHC2 ZEB1 ZFP36L1 ZMYND8 ZNF185 ZNF83
